# CB-93-YZ07_0.01uM

Organism: Homo sapiens
Source: Harmonizome dataset NIBR DRUG-seq U2OS MoA Box Gene Expression Profiles
Set type: drug perturbation
Association: gene-drug perturbation associations by differential expression of gene following drug perturbation
Measurement: gene expression by RNA-seq

Dose=0.01uM, Sdz-mld-987, TLR8 Receptor Agonists;FKBP12 gene modulator;Calcineurin inhibitor;TLR7 Receptor Agonists targeting PPP3CA, PPP3CB, PPP3CC, PPP3R1, PPP3R2 (Novartis, 6918516)

Increased expression (8):
- CCT7 (chaperonin containing TCP1 subunit 7)
- NONO (non-POU domain containing octamer binding)
- ACRV1 (acrosomal vesicle protein 1)
- RPS16 (ribosomal protein S16)
- PLAC8 (placenta associated 8)
- TUBG1 (tubulin gamma 1)
- ECI1 (enoyl-CoA delta isomerase 1)
- RERGL (RERG like)

Decreased expression (1):
MAGED1

Link: https://pubchem.ncbi.nlm.nih.gov/compound/6918516
